GSE101546_2_v_4_setdb1_mouse
Mus musculus (genes given as human orthologs), Harmonizome dataset RummaGEO Gene Perturbation Signatures

rnaseq th2 wt lymphocytes number culture days 6 strain c57bl/6 setdb1+/+ spleen cd4+ cells vs rnaseq th2 th1 setdb1 ko lymphocytes cultured pro differentiation signals number culture days 2 strain c57bl/6 / spleen cd4+ cells (RummaGEO, )

Study: GSE101546
Link: https://rummageo.com/term-search?q=GSE101546
Set type: gene perturbation
Association: gene-gene perturbation associations by differential expression of genes across RNA-seq samples from NCBI GEO
Measurement: gene expression by RNA-seq

Increased expression (1066):
TNFRSF25, MANBA, ATP11A, TBC1D19, SMCR8, ANO6, SYT11, PCDH17, AGPS, ADAR, NIN, GON4L, EFTUD2, USP24, HEATR3, ADAMTS1, RAB29, RNF121, LRBA, STAP2, SLCO3A1, DCLRE1B, NCLN, EML3, SRSF6,
CARMIL1, ZDHHC17, AAK1, CD200, INTS3, USP25, ITPR1, XAF1, SLC44A5, NSD1, YWHAZ, GMIP, AP5M1, ADGRD1, CERT1, FMNL1, KLC1, MRPS2, ZUP1, USP54, TRIM56, BRPF3, ESPL1, WIPF1, PTPN5,
SMG1, SPTBN2, SLC7A5, GJB2, TRAPPC8, TENT5A, CTU2, USP9X, MED7, KMT2A, ETV6, TASL, AMPD2, SMPD4, SLC7A11, FASLG, NMT2, WDHD1, SLC39A6, DPY19L1, SETD1A, PASK, APAF1, TRIB2, NFKB1,
WDR44, DOP1B, WDR18, NFAT5, SOCS4, DNAJC11, CLTC, PARP12, CAMSAP1, POLH, SMIM5, PLA1A, NUP155, BRPF1, WNK1, DEPDC5, NHLRC2, TREM2, ACOT7, RIGI, PFAS, CBLB, SKIC2, IL18RAP, EIF5A2,
P2RX2, GCN1, PDCD11, GNAQ, INTS1, EFCAB14, TSEN2, ATAD1, ZNF182, ZC3H7A, NEURL4, PDZD8, GPR55, FAR2, KIAA0040, PREX1, TCF3, RALGAPA1, SFXN2, CCDC88C, METTL13, SCLY, ANKRA2, NOCT, UBR4,
SRSF2, SMARCAD1, BCO1, SLX4, PCBD1, PLK1, MGA, CLPTM1L, KCTD17, IL2, CYTH4, FOXB1, PARD3, NAGPA, TIGAR, ADSL, BCLAF3, TRIM39, HEATR5B, PPA1, CAMLG, MAN2A1, PRR5L, XDH, ABTB2,
TRAFD1, TM4SF1, DNAH3, ARGLU1, ALMS1, SLC37A1, POLR2F, SIMC1, CPLANE1, TP53I11, NR4A3, PIPOX, IRF3, TECPR2, CYP1B1, INTS5, BRMS1L, HEATR1, CLASP1, VPS36, ZSWIM8, PKNOX1, GSAP, EOGT, CYB5B,
PNP, RAB35, ZZEF1, SLC4A11, CLDND1, MLXIP, ANGEL2, TMEM109, NEB, PSD4, POM121C, TMEM260, ANKRD33B, DNAJC13, EIF4G3, NETO2, BIRC6, ZC3H7B, TTLL10, MIEF1, TASOR, POU2F1, IFI35, METTL17, SLC16A11,
CLSTN1, MYCBP2, TOR1AIP1, PODXL, PDCD1LG2, NQO1, PPP1R10, KCNMB4, VPS54, HELZ2, MCOLN2, AP4S1, ADH4, SFSWAP, PLK3, SLC38A10, LAMA4, ASB6, TNC, DPP3, C3orf80, YLPM1, ENTR1, HEATR9, POGK,
SLMAP, MARCKS, ABL2, GTF2A1, DHRS7C, ZMAT3, MFN2, GSK3B, UBTF, PSMB10, CALM1, PPP1R14B, WDFY3, GJC3, PPCDC, IFI27L2, BRCA2, CABYR, ATF7IP, RND1, CPSF2, DICER1, ZNF365, RCC2, DDHD2,
MCM3AP, GAN, SMG5, FLVCR1, MTOR, GAPVD1, CCDC14, ELAVL1, DBNL, BICD2, P2RX3, MCTP2, PDCD1, ADAM10, PDZD2, LRRC8B, CMTR1, PRMT6, EHD4, SPG7, PLOD3, TTC39B, LCP2, EP400, ZNF35,
HARS1, SLC39A8, QTRT2, PIK3R5, BMP2, SECISBP2, NOTCH2, EIF2AK2, NFKBIB, CD36, ALCAM, SENP5, LY6K, POLE, HEATR6, NEDD9, ABCC4, MAP3K7, ADPRH, SESTD1, PARP9, SCIMP, USP10, STAT1, TBCCD1,
OTOGL, FBXL3, RBL1, CD74, CRELD2, BLTP2, MYD88, JADE2, PPAT, UGGT1, ATP2C1, LYSMD2, ATAD2, TRIR, ERN1, MX1, SKIL, FASTKD3, UGCG, TENT4A, SPHK1, TRIM68, ZDHHC5, IRF9, CHSY1,
YWHAB, HSF2, HERC6, PPP6R1, VGF, PSMD6, C18orf54, MOB1B, RAD54L2, DNAJC7, PARP10, CAMK1D, RTP4, SLC38A1, SETDB1, E2F3, ZBTB32, POLR2A, PITPNM2, L2HGDH, PRPF8, GTSF1, STIM2, LY75, SFMBT1,
SENP3, FOXP1, ENC1, FSD1L, SRRT, PLAC8, ZNF512B, GMPPB, NUFIP2, ARFGEF1, TBX21, MAPK1IP1L, CCNE1, ANO1, GDI1, ARID1A, USP18, INO80D, CHD4, TRIM16, POLQ, EMC1, EDEM1, TASOR2, AOC2,
TGFBR3, CAD, PNPLA2, PUM2, FURIN, CAMKK2, PWP2, TTC13, CAMSAP2, SLC7A1, MINAR1, WDR47, DTL, STAT2, B4GALNT4, UBE4B, SMARCA4, IL12RB2, TAPBPL, SLC26A6, RNF44, FANCM, PARP3, TRAF3, CPAP,
SCAP, NMI, INO80, FYN, HSF1, TRMT2A, MAPKBP1, DNAJC3, DDX39B, DUSP18, MDN1, PDIA3, TM9SF1, ADGRG5, DDHD1, UPF1, RGS3, PRRC2A, CMPK2, CCP110, FKRP, RBM26, TFCP2, MESP2, PALLD,
TUBGCP3, DIAPH1, PPP5C, ELP5, INTS2, TSC22D1, TAF2, IFT80, CEP350, GNG4, RCC1, NKAIN1, SLA, CRMP1, GDPGP1, EXOC8, WASHC2C, SLC16A5, ST3GAL6, MOGS, DEPTOR, METTL4, FBF1, SH3BP2, PLAGL2,
CRAMP1, DOT1L, TCOF1, TRIM24, AP2M1, YOD1, CEP290, GRWD1, SLC7A6, FAR1, PACSIN2, SYVN1, BTC, NKTR, LGALS3BP, MDFIC, ADGRA2, CSTF3, RUFY3, LRRTM3, UBE4A, KRIT1, SMG7, LPGAT1, TRMT1L,
TFRC, ARAP2, IQGAP1, ZDHHC21, EPG5, MYO5A, IFIH1, NOPCHAP1, ABCA1, RALGAPB, ATXN7, FARSA, C6orf62, SKI, E2F7, PSMB2, TTLL12, SF3B3, OAF, LMNA, GPRIN2, SLC25A40, RHBDF2, ENDOD1, CXXC1,
SLC1A5, MYO10, LARP1, MTBP, API5, MPP2, DDX11, AJUBA, SNX19, UTP20, IFT140, WDR3, PRKCH, KCNA4, CELF1, SLC6A4, OGFR, LZTR1, AP3D1, WARS1, GINS3, NLRC5, ZNF142, DPP8, VAC14,
GART, PHLPP2, HERC1, TNFSF8, MOV10, HAVCR2, RRN3, FKBP5, PHTF2, SPTAN1, SUPT20H, CELF2, BRF1, UBLCP1, DNAJB11, AEN, TBKBP1, TPM1, CDK8, GALNT3, LRRC15, XRN1, CIAPIN1, ANKHD1, ISG20L2,
ADAMTSL4-AS2, B4GALNT1, DVL1, PIDD1, CDK17, AP1G1, PICALM, INO80E, MYO1G, KDM2B, NAA20, PAXIP1, MYO5B, DDX24, CRKL, COBLL1, MTMR12, ARID5B, SWT1, AHNAK, IMP4, CDC73, EQTN, IL3, NOL6,
MAT2A, FRYL, KATNBL1, DPP9, CSPP1, RUNX2, WIPF2, PTN, KDM3B, C8orf33, ZNF638, TTI1, RAB5IF, UBIAD1, PCSK7, SELENOI, OTUD4, DPYSL3, CEP152, GLS, MAB21L3, FES, RHBDD2, ATP13A1, ERCC6,
MTRR, PPP4R1, TTC14, LPP, DEF8, MLLT1, SLC25A15, MYO18A, TCF12, TRPS1, PLCG2, NOS2, GTF2E1, TRIM25, BPIFB1, BOP1, NQO2, FAM149B1, KDM6A, SAMD9L, SYTL3, TNRC6A, MLLT6, SPRTN, HTRA2,
ZNF445, ZFYVE26, FARP1, POLR1B, GRHL1, RAPH1, KIAA0232, TMED8, IPO4, AKR1B1, PODNL1, ZC3H18, MED1, PAX4, OSM, MBNL1, QSOX2, PTPRC, IGF2BP1, CRLF3, NR4A1, ATP8A1, MAP6, SEPTIN11, CCT3,
GEMIN5, MTUS1, PPP1R16B, POP1, URB1, CCND1, ABHD17C, H3-4, CTRL, CHST2, HDAC1, ADAP1, PSMD5, ZMIZ2, HIVEP1, MTERF2, RNASE12, DCP1A, FIG4, ARHGAP39, TRAK2, NEU3, STRN4, PKP4, KIF1B,
PPP1R12A, PSMD3, PRRC2B, TXNRD1, N4BP1, FAM222B, MAP7D1, SLC35E2B, MDM4, KAT2A, SMARCC2, NFATC3, PHF20L1, CHD9, LMTK2, BZW1, RAB11FIP2, ZNF782, FLNA, ARHGEF12, CNTRL, PSME3, SEMA7A, ELL2, APC,
KRT16, ADAM19, BNIP5, CABIN1, HERC2, TMC4, INPP5B, CLUH, ZNFX1, MAP3K5, MAPKAP1, DNAJC22, SCO1, SRGAP2, PTPN7, FAM120A, SLC30A4, CEP192, TULP4, ST6GALNAC4, CD70, SYNGR2, KLHL20, CDC20B, LYRM1,
SLC25A42, MGAT5, SPPL2B, DOCK10, DYNC2H1, SCIN, SUSD2, COQ2, NFATC1, PMP22, BNC2, SNX27, LYST, ATP5MC1, MIER3, CCNL2, CSNK1G1, CPEB4, SLC1A4, HELQ, PLA2G4F, ZCCHC2, ZW10, PHF12, USF3,
SACK1G, ZKSCAN8, PRDM15, HIVEP2, GRAMD1A, UBR1, C2CD3, NOTCH1, AMOTL1, PRKDC, TRMU, RC3H2, VPS52, RELCH, BCDIN3D, SETDB2, MAP4, DTX3L, PTPRJ, MBD1, ITGAL, SEMA3B, DST, HIPK3, MTMR4,
DPPA3, SH3RF1, MARCHF5, ULBP1, MINDY3, UBD, GADD45B, RMDN3, IL15RA, DHX33, ZNF384, ADD1, CGAS, TTC39C, CHUK, USP42, SNX11, GRHL2, DPM2, PON2, ARL5A, TMEM238, CNTLN, BST2, RAD9A,
ATMIN, DGCR8, CCL1, XRCC2, GLDC, TGFB2, HCFC1, ARHGAP21, ICAM1, MGAT4A, NFKB2, U2AF2, UBE2F, WDFY1, TUBGCP6, UVSSA, MLH1, POLR1A, REL, DIDO1, LTN1, NAA25, TNFRSF13B, ARHGEF7, CCDC50,
RNF213, WDR77, IRF1, PNPLA6, STAG3, TLNRD1, PHRF1, SLC2A6, ZGRF1, EPHB4, SLC9A8, GFOD1, FAM20C, HUWE1, VCPIP1, ESYT1, FXYD1, CDC6, TCIRG1, ARHGAP1, TGS1, DISP3, LRP5, FRMD4B, TRAPPC13,
DYNC1H1, HHIP, SLC30A1, ERCC3, XPO5, AMPD1, TRRAP, CPNE3, PAK6, PURB, SLC44A2, LOC728392, LGALS9, ASCC3, GPA33, CLGN, GPC6, TWF1, GABRR1, CPSF7, ADGRE5, TDRKH, EXOC5, DCAF10, MAP1S,
TREML2, RSBN1L, POFUT1, CSPG5, SLC12A2, SV2C, SON, RESF1, KIAA0319L, ATP6V0A2, SLC6A6, MGAT2, TRIM21, STOML1, ATXN1, RRP9, ACSL4, WIZ, FEM1A, AHCTF1, ACACA, SYNGAP1, PFN1, DENND4A, TOR1AIP2,
ALG3, SF1, SFPQ, USP4, MTNAP1, RBM5, MAPKAPK5, MOK, KLF6, MORC3, DIAPH2, UBE3C, SDSL, PIP5K1C, ARMC8, WASHC5, FASTKD4, DCUN1D3, TUBGCP2, RBMS1, ATRN, BATF2, SUMF1, ABCA5, ISM2,
PTPN11, DDX56, SLC20A1, ART3, ATP2A2, TSC22D2, SESN2, UTP4, ITK, PARP14, SZT2, PSMC5, CFAP44, IKBKB, TMEM165, SACS, ANKRD52, ECE1, LFNG, KMT2B, PIEZO1, UBQLN4, UBP1, ETNK1, WDR7,
PTPN3, FNBP4, NOM1, CEP104, DDT, PRKD3, PTGFR, GPR153, WDR73, VPS33B, ARHGEF2, TTLL4, MORC2, BEND3, KBTBD8, PAFAH1B2, RC3H1, AFF1, PIK3R4, EPN2, XPO6, XKR6, ODF2L, ASB14, CCDC80,
KDM1B, IMPACT, TAP2, PUSL1, SP100, IFFO1, FASN, DMXL1, IFIT2, DOCK2, MAST2, HMGN3, ZDBF2, ACO1, CD274, ANO8, GTF3C2, EGR3, KANSL2, ANXA6, ZBTB40, ACADM, MARK3, CCDC66, PPIP5K2,
SENP2, GPATCH3, TPM3, SPG11, EXOC1, MAPK14, COXFA4L2, MARK2, RFWD3, DPAGT1, RPAP1, MIGA2, KIDINS220, MIGA1, NACC1, CHD8, INVS, HYOU1, NCF1, PALM2AKAP2, LOC124904660, EIF4G1, KNTC1, ZBED4, GTPBP1,
ALG2, PCDH19, TAOK2, METTL3, RASL10A, ZNF646, NUP214, SLC38A2, MACF1, GRAMD1B, GYPC, ANGPT2, WDR6, SYNPO2L, ASPNAT, TBC1D4, DHX37, RAPGEF1, NUP93, VCP, CCDC86, PMPCA, NBEAL2, ANKFY1, MED14,
AMMECR1L, AMIGO3, UBA1, ATP10A, ADORA2A, ADTRP, HNRNPLL, GPD2, GALNS, TEX9, GPS1, SMIM13, SNAPC4, P2RX7, NIBAN1, DGKK

Decreased expression (112):
- RPL17 (ribosomal protein L17)
- RPL3 (ribosomal protein L3)
- MCL1 (MCL1 apoptosis regulator, BCL2 family member)
- RPL30 (ribosomal protein L30)
- RBM7 (RNA binding motif protein 7)
- TNFRSF8 (TNF receptor superfamily member 8)
- RPLP0 (ribosomal protein lateral stalk subunit P0)
- IGFBP4 (insulin like growth factor binding protein 4)
- RPL13A (ribosomal protein L13a)
- HSPA1A (heat shock protein family A (Hsp70) member 1A)
- FZD7 (frizzled class receptor 7)
- PRXL2C (peroxiredoxin like 2C)
- AMZ2 (archaelysin family metallopeptidase 2)
- VLDLR (very low density lipoprotein receptor)
- FAM162A (family with sequence similarity 162 member A)
- TNFRSF18 (TNF receptor superfamily member 18)
- RPS6KA5 (ribosomal protein S6 kinase A5)
- MILR1 (mast cell immunoglobulin like receptor 1)
- FRG1 (FSHD region gene 1)
- MAGED1 (MAGE family member D1)
- ABHD18 (abhydrolase domain containing 18)
- RGCC (regulator of cell cycle)
- PAPSS1 (3'-phosphoadenosine 5'-phosphosulfate synthase 1)
- EPHA2 (EPH receptor A2)
- HES6 (hes family bHLH transcription factor 6)
- RPS18 (ribosomal protein S18)
- SPECC1 (sperm antigen with calponin homology and coiled-coil domains 1)
- KXD1 (KxDL motif containing 1)
- IGBP1 (immunoglobulin binding protein 1)
- VDAC1 (voltage dependent anion channel 1)
- PGM1 (phosphoglucomutase 1)
- ISOC2 (isochorismatase domain containing 2)
- RRAGD (Ras related GTP binding D)
- RPL13 (ribosomal protein L13)
- IMPA2 (inositol monophosphatase 2)
- RPS24 (ribosomal protein S24)
- PGK1 (phosphoglycerate kinase 1)
- NDUFV3 (NADH:ubiquinone oxidoreductase subunit V3)
- GHITM (growth hormone inducible transmembrane protein)
- RPL36 (ribosomal protein L36)
- IER3IP1 (immediate early response 3 interacting protein 1)
- ALDOC (aldolase, fructose-bisphosphate C)
- NRN1 (neuritin 1)
- EIF1B (eukaryotic translation initiation factor 1B)
- ME2 (malic enzyme 2)
- RPL7A (ribosomal protein L7a)
- SPG21 (SPG21 abhydrolase domain containing, maspardin)
- STT3B (STT3 oligosaccharyltransferase complex catalytic subunit B)
- ERO1A (endoplasmic reticulum oxidoreductase 1 alpha)
- RPS8 (ribosomal protein S8)
- MBOAT2 (membrane bound glycerophospholipid O-acyltransferase 2)
- ST6GAL1 (ST6 beta-galactoside alpha-2,6-sialyltransferase 1)
- PDK1 (pyruvate dehydrogenase kinase 1)
- RPS27A (ribosomal protein S27a)
- LDHA (lactate dehydrogenase A)
- RPL10A (ribosomal protein L10a)
- RGS10 (regulator of G protein signaling 10)
- TCEAL9 (transcription elongation factor A like 9)
- TPI1 (triosephosphate isomerase 1)
- TGM2 (transglutaminase 2)
- SEMA4F (ssemaphorin 4F)
- CLPB (ClpB family mitochondrial disaggregase)
- RPS13 (ribosomal protein S13)
- FAU (FAU ubiquitin like and ribosomal protein S30 fusion)
- DPF1 (double PHD fingers 1)
- ATP1A1 (ATPase Na+/K+ transporting subunit alpha 1)
- RPL24 (ribosomal protein L24)
- UQCRH (ubiquinol-cytochrome c reductase hinge protein)
- RPS11 (ribosomal protein S11)
- POLR1D (RNA polymerase I and III subunit D)
- TGM1 (transglutaminase 1)
- BNIP3L (BCL2 interacting protein 3 like)
- ITM2A (integral membrane protein 2A)
- RPL37A (ribosomal protein L37a)
- PCK2 (phosphoenolpyruvate carboxykinase 2, mitochondrial)
- ARRB1 (arrestin beta 1)
- RPS2 (ribosomal protein S2)
- PAFAH1B3 (platelet activating factor acetylhydrolase 1b catalytic subunit 3)
- PKP2 (plakophilin 2)
- EEF1A1 (eukaryotic translation elongation factor 1 alpha 1)
- BATF (basic leucine zipper ATF-like transcription factor)
- PLRG1 (pleiotropic regulator 1)
- RPL10 (ribosomal protein L10)
- RPSA (ribosomal protein SA)
- UBL3 (ubiquitin like 3)
- HSD17B10 (hydroxysteroid 17-beta dehydrogenase 10)
- BNIP3 (BCL2 interacting protein 3)
- PPME1 (protein phosphatase methylesterase 1)
- PLCXD1 (phosphatidylinositol specific phospholipase C X domain containing 1)
- GMFG (glia maturation factor gamma)
- RPL7 (ribosomal protein L7)
- RPS3A (ribosomal protein S3A)
- RPL26 (ribosomal protein L26)
- RPL32 (ribosomal protein L32)
- GLA (galactosidase alpha)
- NRP2 (neuropilin 2)
- PARK7 (Parkinsonism associated deglycase)
- ALDOA (aldolase, fructose-bisphosphate A)
- SERPINF1 (serpin family F member 1)
- HIGD1A (HIG1 hypoxia inducible domain family member 1A)
- PECAM1 (platelet and endothelial cell adhesion molecule 1)
- AVPI1 (arginine vasopressin induced 1)
- EID1 (EP300 interacting inhibitor of differentiation 1)
- POU6F1 (POU class 6 homeobox 1)
- RPS10 (ribosomal protein S10)
- PTPN18 (protein tyrosine phosphatase non-receptor type 18)
- GLS2 (glutaminase 2)
- SSR3 (signal sequence receptor subunit 3)
- ITGA7 (integrin subunit alpha 7)
- ARPC2 (actin related protein 2/3 complex subunit 2)
- CTDSPL2 (CTD small phosphatase like 2)
- MGARP (mitochondria localized glutamic acid rich protein)
